Organism: Homo sapiens
Source: Enrichr library LINCS L1000 Chem Pert
Set type: genes differentially expressed after treatment with a drug or compound
Resource: https://clue.io/

Up-regulated or higher (84):
GRID2, C11ORF48, ATP6V1F, BIRC7, LYRM1, SMC1A, CHCHD7, SH3BP5, ZNF787, AKAP9, ALDOB, CLN3, CLU, SPACA9, EP300, CSF3R, DDX56, OR7C1, KCNK7, CENPI, CENPM, PKP3, PLEKHH3, ZP2, ZNHIT2,
ZNF783, PROS1, IFNA2, ZNHIT6, ERLIN1, B3GALT1, C6orf62, APEH, HSPA13, CD81, ZNF79, CD40, PMM2, NR0B1, LOXL1, HADHA, CCKAR, PTK2B, MST1R, CRBN, DERA, BTN3A3, ZPBP, CAT, ZNHIT3,
STIMATE, ZSCAN12, ILK, CREB1, CHN2, HTR3A, ZNF839, BCL2, UBQLN2, SYNGR3, AMZ2, CALM1, ZYX, ABCA1, GBX2, CCR3, ANKRD12, BHLHE40, ERAP1, OPLAH, GRTP1, ZSCAN16, PMAIP1, CDHR1, PTPRA,
GCAT, TMEM258, FPGS, ZNHIT1, ZRSR2, ERGIC3, ASRGL1, ATRAID, ZZEF1

Down-regulated or lower (67):
ABCG1, ACTL7A, ALG8, AOX1, APAF1, APOE, ARL6IP4, ASB8, ATP2A3, ATP5MJ, ATP8B2, BEX4, BMP2, CD80, CDK16, CENPC, CFAP68, CLINT1, COPS7B, COPS8, COX7C, CPA2, CSGALNACT2, CUL4B, EML3,
ENPP1, ERBB2, ERG28, FOXM1, GAR1, GPR161, GRK6, HUS1, IDH3G, IGHM, IL1R1, IL22RA1, IPO7, ISG20L2, ITGA7, ITPR1, JADE2, KNG1, MNAT1, MPP3, NALF2, NPAS2, NPEPL1, NR4A3, NRG1,
NRP1, PATJ, PPIA, PPP1R14B, PREPL, PRKCI, PRMT8, PWP1, QKI, REEP4, RREB1, TAOK2, TAX1BP1, TFEB, TMEM109, TRAPPC6A, YRDC

Gene list: CPC009 MCF7 24H-BRD-K36354764-10.0
